Gene set: CPC014 A375 6H-BRD-A20697603-10.0
Species: Homo sapiens
Database: Enrichr library LINCS L1000 Chem Pert
Set type: genes differentially expressed after treatment with a drug or compound
Resource: https://clue.io/

Up-regulated or higher (54):
ADCY1, ADCYAP1, ADH5, ADRA1A, AGO2, AP2S1, APOE, ARHGEF3, AURKA, AVP, BCKDK, BCL10, BLTP2, BMP3, C5, C6orf62, CCL25, CENPC, CFH, CLOCK, DCUN1D4, DICER1, DTL, DYNLL1, EHD2,
EIF3M, EPS15, ERG, ERG28, FBXO9, FN1, GTF2E2, GTF2H2B, HBB, HNRNPH2, HOMER2, HSP90B1, HSPH1, IFNA2, IL13RA1, IL16, MELK, NOP14-AS1, NR0B1, NR0B2, NR4A3, NRP1, OLFML2B, P4HA2, PTGES,
PTK2B, TLCD3A, WASHC3, ZNF586

Down-regulated or lower (90):
- ABCA5 (ATP binding cassette subfamily A member 5)
- ABCA6 (ATP binding cassette subfamily A member 6)
- ACOX3 (acyl-CoA oxidase 3, pristanoyl)
- ACSBG1 (acyl-CoA synthetase bubblegum family member 1)
- AGL (amylo-alpha-1,6-glucosidase and 4-alpha-glucanotransferase)
- AKR1C1 (aldo-keto reductase family 1 member C1)
- AKT1 (AKT serine/threonine kinase 1)
- ALDH3B1 (aldehyde dehydrogenase 3 family member B1)
- ALDH4A1 (aldehyde dehydrogenase 4 family member A1)
- ALX3 (ALX homeobox 3)
- ARHGAP25 (Rho GTPase activating protein 25)
- ARHGEF4 (Rho guanine nucleotide exchange factor 4)
- ATF7IP (activating transcription factor 7 interacting protein)
- BAIAP3 (BAI1 associated protein 3)
- BAX (BCL2 associated X, apoptosis regulator)
- BCLAF1 (BCL2 associated transcription factor 1)
- BDH2 (3-hydroxybutyrate dehydrogenase 2)
- BET1 (Bet1 golgi vesicular membrane trafficking protein)
- BHLHE40 (basic helix-loop-helix family member e40)
- BPHL (biphenyl hydrolase like)
- C2 (complement C2)
- CA4 (carbonic anhydrase 4)
- CACNB1 (calcium voltage-gated channel auxiliary subunit beta 1)
- CARMIL1 (capping protein regulator and myosin 1 linker 1)
- CCDC30 (coiled-coil domain containing 30)
- CCL5 (C-C motif chemokine ligand 5)
- CD163 (CD163 molecule)
- CD3E (CD3 epsilon subunit of T-cell receptor complex)
- CDC40 (cell division cycle 40)
- CDK8 (cyclin dependent kinase 8)
- CDKN2D (cyclin dependent kinase inhibitor 2D)
- CHIC2 (cysteine rich hydrophobic domain 2)
- CHN2 (chimerin 2)
- CHRD (chordin)
- CLPTM1 (CLPTM1 regulator of GABA type A receptor forward trafficking)
- CTAG2 (cancer/testis antigen 2)
- CYLD (CYLD lysine 63 deubiquitinase)
- CYP2E1 (cytochrome P450 family 2 subfamily E member 1)
- DAXX (death domain associated protein)
- DDR1 (discoidin domain receptor tyrosine kinase 1)
- DEFB1 (defensin beta 1)
- DOCK9 (dedicator of cytokinesis 9)
- DPYSL4 (dihydropyrimidinase like 4)
- DTX2 (deltex E3 ubiquitin ligase 2)
- EBP (EBP cholestenol delta-isomerase)
- EDRF1 (erythroid differentiation regulatory factor 1)
- EHMT1 (euchromatic histone lysine methyltransferase 1)
- EIF2B3 (eukaryotic translation initiation factor 2B subunit gamma)
- FAM149B1 (family with sequence similarity 149 member B1)
- FFAR2 (free fatty acid receptor 2)
- FXYD6 (FXYD domain containing ion transport regulator 6)
- GATA3 (GATA binding protein 3)
- GCLC (glutamate-cysteine ligase catalytic subunit)
- GPD2 (glycerol-3-phosphate dehydrogenase 2)
- GZMK (granzyme K)
- H2BC8 (H2B clustered histone 8)
- HDAC6 (histone deacetylase 6)
- HGF (hepatocyte growth factor)
- HLA-DMA (major histocompatibility complex, class II, DM alpha)
- HTR5A (5-hydroxytryptamine receptor 5A)
- IFNA14 (interferon alpha 14)
- IGF1R (insulin like growth factor 1 receptor)
- JADE2 (jade family PHD finger 2)
- KLHL23 (kelch like family member 23)
- LINC01565 (long independently transcribed non-coding RNA 1565)
- LRFN4 (leucine rich repeat and fibronectin type III domain containing 4)
- MAPKBP1 (mitogen-activated protein kinase binding protein 1)
- MBOAT7 (membrane bound acylglycerophosphatidylinositol O-acyltransferase MBOAT7)
- MTA1 (metastasis associated 1)
- MTCL1 (microtubule crosslinking factor 1)
- MTERF3 (mitochondrial transcription termination factor 3)
- NENF (neudesin neurotrophic factor)
- NHLRC2 (NHL repeat containing 2)
- NPR1 (natriuretic peptide receptor 1)
- NR1H2 (nuclear receptor subfamily 1 group H member 2)
- PANK3 (pantothenate kinase 3)
- PCM1 (pericentriolar material 1)
- POP4 (POP4 ribonuclease P/MRP subunit)
- POU4F2 (POU class 4 homeobox 2)
- PTPN1 (protein tyrosine phosphatase non-receptor type 1)
- RAC2 (Rac family small GTPase 2)
- RPN1 (ribophorin I)
- SESN1 (sestrin 1)
- TALDO1 (transaldolase 1)
- TANC2 (tetratricopeptide repeat, ankyrin repeat and coiled-coil containing 2)
- TAX1BP3 (Tax1 binding protein 3)
- TBC1D31 (TBC1 domain family member 31)
- TDRD3 (tudor domain containing 3)
- ZNF821 (zinc finger protein 821)
- ZNF862 (zinc finger protein 862)
